Organism: Mus musculus
Source: Enrichr library RNAseq Automatic GEO Signatures Mouse
Set type: genes differentially expressed between conditions of a GEO RNA-seq study

Up-regulated or higher (250):
9930111J21Rik1, A4galt, Abcc9, Acat3, Adamts12, Adamts2, Adgrf5, Adss1, Agtr1a, AK157302, Akap6, Aoc3, Apoc2, Apod, Apold1, Arhgap30, Arhgdib, Arhgef6, Armh4, Ascc2, Atp1a2, Avpr1a, Bag2, Bcl2a1b, Bkgd,
Bnip3, C1ra, C5ar1, Ca11, Cacng7, Ccdc3, Cd53, Cers4, Chl1, Chpt1, Ckb, Clcnka, Cldn15, Clec4n, Cnr2, Col6a3, Col9a3, Cox4i2, Cpxm2, Cr1l, CR974586.6, Csgalnact1, Csgalnact2, Cxcl3, Cybb,
Cyp26b1, Dclk3, Dcun1d1, Decr1, Des, Dipk2a, Dnajb4, Dpy19l1, Ecrg4, Ednra, Ednrb, Egflam, Enah, Enpp2, Enpp6, Epas1, Esam, Fabp4, Fads1, Fads2, Fam161a, Fam162a, Fcgbp, Fcgr3, Fcgrt,
Fgd5, Fgf9, Frzb, Fth1, Fxyd5, Fyb1, Gclm, Gcnt4, Gem, Gfra1, Gjc1, Gm10600, Gm11847, Gm12070, Gm12191, Gm14117, Gm20878, Gm2a, Gm6166, Gnb4, Gng2, Gpm6b, Gramd2a, Gucy1a1, Gzme,
H2-M11, Hcls1, Hdac9, Hexa, Hilpda, Hlx, Hmcn1, Hoxa10, Hoxa7, Hoxa9, Hoxb2, Hoxb3, Hoxb4, Hoxb5, Hoxb6, Hoxb7, Hoxc10, Hspb8, Idh1, Ifitm6, Igsf10, Il11ra3, Il2rg, Il6, Insig1,
Iqgap2, Irag1, Itga1, Itga11, Itgam, Kcne4, Kcnh2, Kcnj8, Kcnk13, Kif21b, Lclat1, Lgals8, Lifr, Lilra5, Lmcd1, Lpcat3, Lyz2, Meis1, Mettl6, Mmp12, Mmp13, Mpeg1, Ms4a4a, Ms4a6d, Myh11,
Mylk, Myo1f, Myo1g, Naalad2, Ncoa4, Ndrg3, Nme2, Nr4a1, Ntn4, Ntng2, Olfm1, Padi2, Pals2, Parp11, Pde1a, Pde1b, Pde3a, Pdgfrb, Peli2, Pid1, Pik3cg, Pla2r1, Plcb2, Plce1, Plxnc1,
Postn, Pparg, Ppp1r14a, Ppp1r3b, Prickle4, Prkar1b, Prrt2, Prune2, Psme2b, Ptgfr, Ptgir, Ptprc, Ptpru, Rab5a, Rarres2, Rasa3, Rcan1, Rcn1, Rem1, Rgs4, Rgs5, Rora, S1pr3, Sash1, Cd36, Scarf1,
Sdsl, Sec22b, Selenop, Septin7, Serpinb9e, Six1, Skap2, Slc12a3, Slc16a3, Slc22a5, Slc24a3, Slc26a7, Slc4a8, Slc6a17, Slc7a11, Slc8a1, Slfn5, Snx13, Snx20, Acat2, Speer1e, Speer1h, Speg, Sprr2a3, Stc1,
Stk26, Syk, Synpo2, Tbx2, Tgfbi, Tgtp2, Tifab, Tiparp, Tmem273, Tns3, Trac, Trarg1, Trpc1, Trpm3, Trpv2, Tshz2, Tubb4a, Tyrobp, Uggt2, Vav1, Vstm4, Was, Wdfy4, Zcchc24

Down-regulated or lower (250):
Camsap3 Nfkb2 Lsr Tuft1 Lif Cyp4a31 Tnfaip3 Gtf3c2 Zfp217 Pomgnt1 Ripk4 Col20a1 Acox2 Gemin7 Phldb3 Tmem63b Lrfn1 Tmc4 Rtkn Map3k4 Smad3 Zfp966 Samd10 A630023A22Rik Taf10
Tbl3 Syne2 Unc13b Stard10 BC067074 Agrn Kctd13 H4c14 Gm4724 Gdpd3 Lrig1 Cldn4 Gjb3 Fbrs Grin1 Tmem53 Gm12230 Gm3558 Plpp2 AI661453 Itgb4 Zbtb42 H4c9 B430305J03Rik Tpra1
Unc13d Prom1 Mcc Sox21 Agmo Efhd2 Lamtor3l Misp Ccdc112 Mup6 Tmprss11b Gm14443 Acp7 Gm14391 Nptxr Ubald2 Tprn Klk8 Arhgap27 Pak4 Gm14288 Zfp865 Traf3 Rassf1 Grhl3
Gprc5c Rexo1 Trim24 Rnf123 Gm10406 Llgl2 Nectin2 Hip1r Eps8l1 Arhgef16 Tlnrd1 Krt7 Bmf Gm4631 Rhbdf2 Zswim4 Pik3ap1 Mal Arx Tspyl5 Capn5 Camk2b Slc22a23 Klk9 Tbc1d8
Cldn3 Hhipl2 Pard6b Nrep Cdc42ep1 Cep170b Kmt2b Gm3373 Pglyrp1 Gm3052 Mthfsd Apln Ier2 Myo5b L1cam A930033H14Rik Tprg1l Efnb2 Ankrd13b Rprm Dnase1l3 Antxrl Prdm2 Prickle3 Arhgap33
Ddx41 Gprc5a Gm2974 Nhsl3 Zfp965 Tubb2b Cblc Gvin-ps2 9330159F19Rik Npy4r Lypd3 Ppp1r9a Tmem190 Grid2 Ttc23 Psg16 Gm5464 H3f4 Nfe2l3 Pld2 Map3k9 Noct Gm6710 Srcin1 Hdac5
Zfp36 Irf2bp1 Esrra Fam107a Gse1 Csmd3 Erf Spint2 Proser2 Gm4202 A3galt2 Mbd6 Basp1 Lrfn4 Snx18 Igsf9 Epn3 Zfp968 Gpt Itga3 2210418O10Rik Cyth2 Rims2 Slc28a3 Rem2
Fbrsl1 Phc2 Gjb4 Trabd Krt19 Nherf1 Zbtb7b Zfp568 Anxa1 Tnfaip8l1 H3c4 Git1 Myh7 Slc5a7 Cnksr1 Chd7 Bahcc1 Bicra Tjp2 Cdk6 Traf4 Ncoa4-ps Gm14682 Cdcp1 Spsb2
Odf2l Zfp973 Bcl2l1 Gas2l1 Dusp8 Atg9b Rps6kl1 Wnt7b Epop Megf6 Aldh1a3 Gm3383 Gm14305 H2ac25 Nfkbia Samd4b Sigirr Msln Nf2 H4c12 Dsc2 Gm14410 Tmem183a Ppp1r14b Sox11
Slc15a2 Klk10 Syt12 Trim47 Cetn4 Mageb16 Tedc1 Gm14296 Gm5977 Gm14399 Mtcl3 Miga1 Gm3636 Nbeal2 Gm14295 Fbxw4 Tead2 Pnma1 Klk12 Gm3194 Cldn1 Lama5 Pcdh1 Tubb2a Scara3

Set: Nr4A1 Nr4A1-Knockout Mmtv-Pyvt Transgenic GSE131895 1
Study: GSE131895
